Silenced gene: TUBG1
Species: Homo sapiens
Database: CM4AI KOLF21J CRISPRi Gene Perturbation Atlas, Harmonizome

Up-regulated genes (493):
ABCG1, ABCG5, ABHD4, ACAP3, ACKR4, ACSF2, ACSL5, ACTMAP, ADAMTS14, ADCY8, ADGRE3, ADORA2B, AGMAT, AHNAK, ANKRD13B, ANKRD34B, ANKS4B, ANXA7, AP5S1, APEX1, APEX2, ARHGAP25, ARHGEF16, ARHGEF17, ARL4D,
ARMCX4, ARNT2, ARVCF, ASH2L, ASPM, ASXL3, ATAD3A, ATXN1L, AXL, BANK1, BDNF, BEX3, BHLHA15, BICDL2, BLMH, BMPER, BNIPL, BOC, BORA, BORCS7, BRPF1, BSPRY, BTN2A1, BTN3A3, C12orf60,
C2orf42, CAMK2N1, CAPN5, CATSPER4, CATSPERQ, CAVIN1, CBLN1, CBX7, CCDC120, CCDC160, CCDC63, CCDC71L, CCDC85C, CCNDBP1, CCNT1, CCSAP, CCT4, CD302, CDC20, CDC20B, CDC42BPG, CDC42EP2, CDCA2, CDK5, CDPF1,
CELSR2, CEP76, CFAP210, CFAP47, CFAP57, CGRRF1, CHD9NB, CHN2, CHRNA4, CILP2, CKS2, CLEC14A, CLUL1, CNBD2, CNTNAP3B, COIL, COPG1, COX6B2, COX7A2, CPN1, CREB3L1, CRYGS, CRYL1, CTDSP1, CTSH,
CUTC, CXCL5, CXXC4, CYP27A1, CYRIA, CYSLTR1, DCBLD1, DCLRE1B, DCUN1D3, DEF6, DHRS1, DHX35, DHX58, DIABLO, DISP2, DLGAP5, DLK1, DMXL2, DNASE2, DOC2A, DOHH, DPEP1, DRG2, DSCAML1, DUS1L,
DUSP12, DYDC2, EBLN2, ECHDC3, EFCAB10, EFNA4, EFS, EI24, EIF4EBP3, ELAC1, ELMO3, EME1, EML3, ENTPD6, ENTREP3, EPAS1, EPHA10, ERBB3, ERCC5, ETV3, EXD1, EXOC6, EXOSC4, EYA1, F12,
FAM110C, FAM151B, FAM217A, FAM240C, FAM81A, FAM86B1, FBH1, FDX2, FERMT1, FGF6, FJX1, FKBPL, FLCN, FLOT2, FPR1, FRMD8, FRMPD3, FSCN3, FXYD2, FZD8, FZR1, GABARAP, GALE, GALNS, GAN,
GAPVD1, GBA1, GDF15, GDPD4, GHRH, GLB1L2, GLIPR1L2, GMPPB, GPKOW, GPNMB, GRAPL, GSTM3, GUCA1B, GZF1, H2AC16, H2BC14, H2BC6, H3C11, HARS2, HASPIN, HBEGF, HCFC2, HECA, HERPUD1, HEXIM2,
HGH1, HHIPL1, HJURP, HLA-DOA, HSD17B7, HSF5, HSP90AB1, HYI, HYKK, ICA1L, ICAM4, IFT88, IL11RA, IL17RB, INPP1, INPP5K, ISOC2, ITCH, ITGB1, JHY, KCNA3, KCNG1, KDM5C, KIAA0040, KIF24,
KIF7, KLHDC7A, KLHL22, KMT2C, KMT5A, KPTN, KTI12, L3MBTL3, LACTB2, LDHA, LOXL1, LPXN, LRIG1, LRRC9, LTBP2, LTC4S, LTV1, LY75, LYSMD3, MAGEA4, MAN2B2, MAP1S, MAP3K8, MAP3K9, MAP9,
MDFI, MED8, MEP1B, MERTK, MEX3B, MGAT3, MICALL1, MICOS13, MKI67, MMP14, MMP9, MOGAT1, MPZL2, MRGPRF, MRI1, MRM3, MRPL51, MRPL53, MRPL55, MRPS16, MSANTD3, MSH4, MSH6, MSRB1, MTARC2,
MTHFSD, MVP, MYL6, NAALAD2, NAALADL1, NAGPA, NARS2, NBPF8, NCDN, NCKIPSD, NCOA6, NCR3LG1, NDUFS2, NEIL1, NFKBIE, NHLH1, NHLH2, NLGN2, NOL12, NPHS1, NPL, NPPC, NPTX1, NPY2R, NR2C2AP,
NR3C2, NRL, NT5E, OSCAR, OTUD1, PABIR1, PABIR3, PAQR8, PARVG, PATL1, PCDHA10, PCDHGA9, PCYT2, PDE1C, PELI3, PEX11A, PFKFB4, PGGHG, PGP, PHKG1, PHLDA1, PIGA, PLCB2, PLCD3, PLCL1,
PLEKHA6, PLP1, PMM1, PMP22, PNMA1, PNMA8B, POLD1, POLR2G, PPP1R16B, PPP2R2C, PRDX2, PRIMPOL, PRPF31, PRR19, PRSS12, PSMB3, PSMC3, PTGR3, PTK2B, PTPN3, PURA, PYROXD1, R3HCC1, RAB29, RABEP2,
RBM12, RCBTB2, RCOR2, RCSD1, RECQL4, REDIC1, RETREG2, RFX5, RILPL2, RIOK1, RIOK2, RIOK3, RLN1, RNF113A, RNF128, RNF31, RNF40, RP2, RPH3A, RPL11, RPP14, RPS26, RSBN1, RSPO4, RUMY1,
RUNDC1, RUSF1, SATB2, SDHAF1, SEMA4C, SEMA6D, SEMG1, SENP3, SEPHS1, SERPINE1, SETD1B, SEZ6, SHANK3, SHCBP1, SHISA4, SHOX, SLC12A7, SLC19A1, SLC25A25, SLC25A29, SLC2A12, SLC35D3, SLC35E1, SLC41A1, SLC45A3,
SLC5A12, SLC8A1, SLC9A6, SLFNL1, SLU7, SMIM14, SNED1, SPAG5, SPATA17, SPCS1, SPEG, SPN, SPPL2B, SREBF1, SRR, SRRM4, SRSF10, SRXN1, ST3GAL4, ST8SIA6, STAMBPL1, STMN1, STRIP2, STYK1, SUOX,
SYDE1, SYNC, TAS2R20, TATDN3, TAX1BP1, TENT4B, TEX22, THAP4, THEMIS2, TIMM17A, TM4SF19, TM7SF2, TMBIM1, TMEM106B, TMEM222, TMEM265, TMEM37, TMPRSS11F, TNNC2, TOR2A, TP53INP2, TPRG1L, TRAPPC2, TRIM22, TRIP11,
TROAP, TUBGCP6, TYMP, U2AF1, UPK3BL1, VAMP2, VASN, VDAC2, VEGFA, VEGFB, VGF, VPS37B, VPS9D1, VRK1, VWA1, VWC2, WBP2NL, XKR8, XRN2, YPEL5, ZC2HC1C, ZDHHC1, ZDHHC19, ZDHHC8, ZFP30,
ZFP90, ZFYVE26, ZNF2, ZNF200, ZNF211, ZNF225, ZNF28, ZNF280D, ZNF41, ZNF468, ZNF576, ZNF584, ZNF660, ZNF700, ZNF76, ZNF829, ZNF865, ZNF99
